# CRCGN017_MCF10A.TP53.M_24H:N23

Organism: Homo sapiens
Source: Harmonizome dataset Carcinogenome Chemical Perturbation Carcinogenicity Signatures
Set type: small molecule perturbation
Association: gene-small molecule perturbation associations by differential expression of gene following small molecule perturbation
Measurement: gene expression by L1000 assay

indeno[1,2,3-cd]pyrene 33.92 um perturbation at 24 h in MCF10A.TP53.M (Carcinogenome)

Increased expression (25):
- AGR2 (anterior gradient 2, protein disulphide isomerase family member)
- MAP7 (microtubule associated protein 7)
- TIPARP (TCDD inducible poly(ADP-ribose) polymerase)
- FGFR4 (fibroblast growth factor receptor 4)
- HBB (hemoglobin subunit beta)
- HBA1 (hemoglobin subunit alpha 1)
- TBX2 (T-box transcription factor 2)
- CSF3 (colony stimulating factor 3)
- ELAC2 (elaC ribonuclease Z 2)
- HSD17B11 (hydroxysteroid 17-beta dehydrogenase 11)
- ATAD2B (ATPase family AAA domain containing 2B)
- TMEM204 (transmembrane protein 204)
- IGHMBP2 (immunoglobulin mu DNA binding protein 2)
- MRPL19 (mitochondrial ribosomal protein L19)
- MAP3K5 (mitogen-activated protein kinase kinase kinase 5)
- IL20RA (interleukin 20 receptor subunit alpha)
- LXN (latexin)
- TMEM50A (transmembrane protein 50A)
- GCH1 (GTP cyclohydrolase 1)
- NUP62CL (nucleoporin 62 C-terminal like)
- PTK6 (protein tyrosine kinase 6)
- ERVMER34-1 (endogenous retrovirus group MER34 member 1, envelope)
- RGS5 (regulator of G protein signaling 5)
- RBM6 (RNA binding motif protein 6)
- CDC25B (cell division cycle 25B)

Decreased expression (21):
- KRT14 (keratin 14)
- HMG20B (high mobility group 20B)
- PGAM4 (phosphoglycerate mutase family member 4)
- TSPAN4 (tetraspanin 4)
- PUF60 (poly(U) binding splicing factor 60)
- CNDP2 (carnosine dipeptidase 2)
- TRAPPC3 (trafficking protein particle complex subunit 3)
- TUBA4A (tubulin alpha 4a)
- POLR2L (RNA polymerase II, I and III subunit L)
- SPAG7 (sperm associated antigen 7)
- P4HA1 (prolyl 4-hydroxylase subunit alpha 1)
- EYA2 (EYA transcriptional coactivator and phosphatase 2)
- ENO2 (enolase 2)
- PLOD1 (procollagen-lysine,2-oxoglutarate 5-dioxygenase 1)
- HMGCR (3-hydroxy-3-methylglutaryl-CoA reductase)
- PORCN (porcupine O-acyltransferase)
- GNL2 (G protein nucleolar 2)
- KRT17 (keratin 17)
- RGS2 (regulator of G protein signaling 2)
- CUEDC2 (CUE domain containing 2)
- RPL10A (ribosomal protein L10a)
